Genes Changed In Pons Of 28 Week Old Atxn 1 154Q/2Q KI Mice Treated With ASO Vs Vehicle GSE114674
Mus musculus, Enrichr library HDSigDB Mouse 2021

Study: GSE114674
Set type: gene signatures collected for Huntington's disease research
Resource: https://www.hdinhd.org/

Genes (964):
Aass, Abcc12, Abcc3, Abcc6, Abcc9, Abhd16a, Abhd3, Abhd4, Abhd6, Abi3, Ablim1, Acot1, Acsl6, Acss1, Acss2, Actr8, Acvrl1, Adam17, Adam19, Adamts2, Adamtsl2, Adamtsl4, Add3, Adgre1, Adgre5,
Adgrf5, Adgrl3, Adgrl4, Adra2a, Afg3l2, Agt, Ahnak, Ahnak2, Aif1, Ak3, Ak4, Aldh1a7, Aldoc, Alg10, Aloxe3, Als2cl, Amer3, Ampd3, Anapc5, Anapc7, Ano3, Anp32e, Anxa2, Anxa4, Aoc1l1,
Apba1, Apcdd1, Apmap, Apoe, Appl2, Aqp4, Arap1, Arap3, Arc, Arhgap11a, Arhgap36, Arhgap45, Arhgdib, Arhgef19, Arhgef26, Arid5a, Armcx5, Arsg, Asb4, Asf1b, Aspa, Aspg, Atf3, Atf6b, Atp13a4,
Atp13a5, Atp1a2, Atp1b2, Atp1b3, Atp8a2, Atp8b1, Atxn1, Baalc, Bace1, Bag4, Barhl2, Batf3, Bclaf1, Bend3, Bex6, Bhlhe41, Bicd2, Blnk, Bloc1s6, Bmi1, Brca1, Btf3l4, Btg3, C1d, C1qb,
C1qtnf5, C2cd4d, C3ar1, C4b, Cables1, Calca, Caln1, Capg, Capn3, Card10, Castor1, Cbln1, Cbs, Cbx4, Cbx8, Ccdc112, Ccdc187, Ccdc190, Ccdc3, Ccdc78, Ccl3, Ccnd2, Ccp110, Ccr5, Cd109,
Cd14, Cd22, Cd33, Cd34, Cd37, Cd38, Cd44, Cd48, Cd53, Cd63, Cd68, Cd81, Cd93, Cdc23, Cdc42ep2, Cdc42ep4, Cdh18, Cdh5, Cebpa, Cgnl1, Chat, Chdh, Chic1, Chodl, Chp2,
Cideb, Cipc, Cirbp, Cldn11, Cldn5, Clec7a, Clic1, Clmn, Clu, Cmpk2, Cmtm5, Cntf, Cntn6, Col14a1, Col27a1, Col6a5, Col9a2, Coro2a, Cpd, Cpne2, Cpne9, Cpsf2, Crh, Crhr1, Cripto,
Crybb3, Csdc2, Csf1r, Csf3r, Cst3, Cst7, Ctsh, Ctsz, Cwc27, Cx3cr1, Cxcl12, Cyp26b1, Cyth4, Cyyr1, Daam2, Dao, Dapp1, Dbh, Dbi, Ddb1, Ddhd1, Ddx18, Ddx24, Ddx42, Ddx47,
Ddx5, Ddx60, Def6, Desi1, Dgke, Dhcr24, Dhcr7, Dhrs3, Dhx36, Dis3, Dkc1, Dkk3, Dll3, Dmp1, Dmxl1, Dnhd1, Dnttip2, Dock8, Dpf3, Dusp19, Dync1li2, E2f3, Ecel1, Eda2r, Ednrb,
Efhc2, Efhd1, Efhd2, Egfl7, Egflam, Egfr, Eif3e, Eif4a2, Eif4b, Eif4enif1, Elf4, Elovl1, Elovl5, Elovl6, Elovl7, Emcn, Eml1, Emp2, Eng, Enho, Entpd1, Entpd2, Eny2, Eogt, Epb41l2,
Epc1, Epc2, Epha2, Epn2, Eps8, Eps8l2, Epx, Erbb3, Erbin, Ercc3, Ercc5, Erfl, Ergic3, Erlec1, Esam, Espl1, Etnppl, Ets1, Etv3, F11r, F3, Fa2h, Fabp5, Fads1, Fads2,
Fam169a, Fam171b, Fam186a, Fam20a, Fam227b, Fam53b, Farp1, Fblim1, Fbxl5, Fbxo11, Fbxo17, Fbxo6, Fcer1g, Fcgr2b, Fdps, Fgf11, Fgfr2, Fgfr3, Fgfrl1, Fjx1, Flt1, Fmnl3, Fnbp1, Fosl2, Foxf2,
Foxj1, Foxn3, Frmd8, Fstl1, Fxyd1, Fyttd1, Gab1, Gabrr2, Gal, Gal3st1, Galnt13, Gamt, Garre1, Gas2l1, Gask1a, Gask1b, Gbp5, Gbx2, Gcnt2, Gfap, Gfod1, Ggt5, Ggta1, Gimap4, Gipc3,
Gja1, Gjb6, Gjc3, Gls, Glul, Glyr1, Gna13, Gnal, Gnb5, Golm1, Gpalpp1, Gpam, Gpc5, Gpn3, Gpr139, Gpr21, Gpr34, Gpr35, Gpr37l1, Gpr4, Gpr68, Gprasp1, Gprasp2, Gprc5b, Gpx3,
Grid2ip, Grin2c, Grin3b, Grm2, Grm4, Grn, Gsg1l, Haus8, Hcls1, Hcrtr1, Helz2, Hexa, Hexb, Hfm1, Hira, Hmgcs1, Hnrnpa1, Hnrnpd, Hnrnpdl, Hnrnph2, Hnrnpk, Hp1bp3, Hpgd, Hpgds, Hpse,
Hrh3, Hsd11b1, Hsd3b7, Hspb1, Htr1d, Htr2a, Htra1, Icam1, Icam2, Idi1-ps1, Ier5l, Ifi30, Igdcc4, Igfbp5, Igfbp7, Ighm, Iglon5, Igsf1, Igsf11, Igsf21, Igsf6, Ikzf5, Il1rapl1, Il2rg, Il33,
Inafm2, Inf2, Inpp5d, Inpp5j, Insig1, Ip6k3, Irag1, Irak1bp1, Irf2bp2, Irf5, Irf8, Irx4, Ist1, Itfg2, Itga1, Itga6, Itgam, Itgax, Itgb2l, Itgb5, Itih3, Itpkb, Itpr3, Jaml, Jcad,
Josd2, Jun, Kazald1, Kazn, Kcna2, Kcnj10, Kcnj14, Kcnj16, Kcnj2, Kcnk13, Kcnk3, Kcns1, Kcns3, Kctd3, Kdm4c, Kif13b, Kif1c, Kif5c, Klf10, Klf4, Klhdc1, Klhdc7a, Klhl35, Klk6, Kmt5b,
Kpna4, Lacc1, Lad1, Lair1, Laptm5, Layn, Lbx1, Lcat, Lcp1, Ldlr, Ldlrap1, Lfng, Lgals3, Lgi4, Lhx4, Lims2, Litaf, Lmo2, Lmx1b, Lpl, Lpo, Lrch2, Lrfn5, Lrig1, Lrp4,
Lrrc4, Lrrc40, Lrrc4c, Lrrc75a, Lrrc8a, Lrrk1, Lsr, Lta4h, Lxn, Ly6e, Ly86, Ly9, Lysmd3, Lzts1, Macrod1, Maged1, Magee1, Mal, Map4k4, Map6d1, Map7, Mapkapk3, Marchf11, Marf1, Matn1,
Matr3, Mcam, Mcoln3, Mdfic2, Mdga1, Mdga2, Med20, Med24, Med4, Meiosin, Met, Metrn, Mettl22, Mgat5, Micall1, Mid1ip1, Mier3, Mios, Mlc1, Mlxipl, Mmd2, Mmp12, Mmp15, Mmp19, Mmrn2,
Mobp, Mpg, Mpzl1, Mrps9, Msh3, Msmo1, Msn, mt-Atp6, Mt3, Mtif3, Mtss2, Mvd, Mybl1, Myh7, Myl6b, Myo1f, Myo5b, Myoc, Myorg, Naaladl2, Nap1l2, Naprt, Nbl1, Ncf2, Nckap1l,
Ndor1, Ndrg2, Neat1, Nebl, Necab2, Necap2, Nefl, Nefm, Nes, Nfasc, Nfe2l3, Nfyb, Ngfr, Nhsl1, Niban1, Niban2, Nlgn1, Nnat, Nol4, Nop14, Nop56, Nop58, Nos1, Nos3, Notch4,
Nox4, Npas1, Npl, Nppc, Npr1, Nr2c2, Nr2f6, Nr4a3, Nrarp, Nrbp2, Nrp1, Nrp2, Nsdhl, Ntrk1, Ntrk2, Ntsr2, Nucleolin, Nuf2, Nwd1, Nxph3, Nxph4, Ocln, Olfm4, Oplah, Oprd1,
Orc3, Osmr, P4ha1, Pacs2, Padi2, Palm3, Papss2, Paqr6, Paqr7, Paqr8, Pcdhb19, Pcyox1, Pcyt2, Pde8a, Pdgfb, Pdlim2, Pdyn, Pear1, Pecam1, Pex3, Pex5l, Pglyrp1, Pgm5, Phkg1, Phlpp1,
Phox2a, Phox2b, Pias1, Piga, Pik3c2b, Pip5k1a, Pitpnb, Pitpnc1, Piwil2, Pkp4, Pla2g4e, Pla2g5, Pla2g6, Pla2g7, Plat, Plau, Pld6, Plod1, Plp1, Plpp3, Pls1, Pltp, Pm20d1, Pmepa1, Pmp22,
Pnp, Pnpla7, Poc1a, Podxl, Polr2a, Polr2b, Pou2f2, Pou3f4, Pou6f1, Ppard, Ppm1j, Ppp1r1b, Ppp1r3c, Ppp1r3f, Ppp2cb, Ppp6c, Prdx6, Prelp, Prepl, Prima1, Prkag3, Prkch, Prob1, Prom1, Pros1,
Prpf40a, Prpf6, Prph, Prpsap2, Prr18, Prrg4, Prss23, Prss35, Psmb9, Ptafr, Pthlh, Ptpn18, Ptpn20, Ptpn6, Ptprb, Ptprc, Pum2, Purb, Pwwp3b, Pxdc1, Qdpr, Qprt, Qsox2, Rab3b, Rab7b,
Rag1, Ranbp17, Rapgef5, Rasd1, Rasgrp3, Rasip1, Rassf2, Rassf4, Rbm11, Rbm18, Rbm3, Rbm43, Rbm47, Rbms3, Rbmxl1, Rcsd1, Rfx4, Rgcc, Rgs4, Rgs5, Rhbdl3, Rhobtb1, Rhog, Rida, Rimkla,
Rinl, Riok1, Rnase1, Rnf152, Rnf182, Robo4, Rpl22l1, Rrm2b, Rsrc1, S100a10, S1pr1, S1pr3, Sbno2, Sc5d, Scaper, Scg5, Scn4b, Sdc4, Sdf2l1, Sdk2, Seh1l, Selenbp1, Sema5a, Sema6d, Sema7a,
Septin1, Septin11, Serinc1, Serpind1, Serpinh1, Sf3a3, Sf3b2, Sfmbt2, Sfxn5, Sh3bgr, Sh3pxd2a, Sh3pxd2b, She, Shisa2, Shisa3, Sla, Slain1, Slc10a4, Slc11a1, Slc14a1, Slc14a2, Slc15a4, Slc16a1, Slc16a6, Slc18a3,
Slc1a2, Slc1a4, Slc25a22, Slc29a4, Slc2a1, Slc30a4, Slc36a1, Slc36a2, Slc37a2, Slc39a4, Slc3a2, Slc43a3, Slc4a4, Slc5a7, Slc6a2, Slc6a9, Slc7a10, Slc7a11, Slc7a5, Slc7a6os, Slco1c1, Slco2b1, Slfn5, Smad1, Smad7,
Smo, Smox, Smtnl2, Smyd1, Snrnp40, Snrpn, Snx20, Soat1, Sorbs1, Sox17, Sox18, Spag6l, Sparc, Sparcl1, Spata7, Spock2, Spp1, Sppl2b, Spsb3, Sqle, Srgap1, Srp9, Srsf2, Srsf3, Ssc5d,
St3gal1, St6gal1, St6galnac2, Stap2, Stard4, Stard8, Stard9, Stat3, Stbd1, Steap3, Stk32a, Stoml3, Ston2, Sumo2, Sumo3, Susd2, Sv2c, Synm, Tafa3, Tagln2, Tbc1d10a, Tbc1d16, Tbrg1, Tceal1, Tceal5,
Tec, Tek, Tenm3, Tent5c, Terf2ip, Tesc, Tet2, Tfr2, Tgfb1, Tgfb3, Tgfbr1, Tgfbr2, Tgif2, Tgm1, Tgm2, Thrsp, Tie1, Timp4, Tinagl1, Tipin, Tjap1, Tlcd1, Tlcd3a, Tlcd3b, Tlr2,
Tmbim1, Tmc7, Tmem100, Tmem120b, Tmem132a, Tmem140, Tmem151b, Tmem176a, Tmem176b, Tmem198b, Tmem229a, Tmem39a, Tmem47, Tmem63a, Tmod1, Tmprss7, Tnfaip8l2, Tnfrsf1a, Tnfsf8, Tnip1, Tns1, Tnxb, Top2b, Tox, Tpbgl,
Tpcn1, Tprkb, Trac, Trappc6b, Trem2, Tril, Trim23, Trim33, Trim59, Trim7, Tsnax, Tspan14, Tspan2, Tspyl1, Tst, Ttpa, Ttyh1, Tulp4, Tyro3, Tyrobp, Ucp2, Ufd1, Unc13c, Unc13d, Unc5b,
Unc93b1, Ushbp1, Usp11, Usp53, Usp7, Uspl1, Utrn, Uts2b, Vasn, Vbp1, Vcl, Vdr, Vegfa, Vsir, Vstm4, Vwa1, Vxn, Wdr33, Wdr5b, Wfdc1, Wnk1, Wnt7b, Xylt1, Ypel2, Zbtb33,
Zbtb41, Zc3h6, Zc3hc1, Zcchc12, Zdhhc22, Zfas1, Zfp28, Zfp37, Zfp64, Zfr, Zkscan2, Zmym2, Zmym5, Zscan21
